Perturbed factor: PTEN (DataSet_01_303)
Organism: Homo sapiens
Source: KnockTF
Method: differential expression after knockdown or knockout of a transcription factor or cofactor; direction is not given

Most changed genes, in the source's order (500):
TECRL, INSYN2A, UNC45B, NTRK1, ADRA2A, CCDC102B, PVALB, MRPL45P2, LOC284294, MYOT, B3GAT1, ASPN, HTR1F, RBM20, ALOX5AP, NKX6-2, MIR646HG, LINC02880, CFAP276, ODAM, RSPH4A, MAS1, TAAR9, CARTPT, CCDC54,
TAC1, FAM187B, PPDPFL, SHISA3, CD27, NRN1, NCAN, KCNK12, ZNF280A, MAEL, OR7E24, ZMAT4, NDST3, TAS1R2, DLEU7, HAND2, TMEM31, LRP1B, TAFA4, INHBE, MYO18B, ITLN1, IGSF21, PCDH12, RFPL3S,
NMRAL2P, SIT1, HGC6.3, PEG3-AS1, CLRN3, CYP26A1, KCNT2, SLC26A9, RXFP2, C20orf173, ZNF100, SST, KRTAP4-7, INSC, CD300LD-AS1, SLC18A1, DDX25, LIN28B, BMX, TEKT3, ALPP, SPINK7, PLD6, CRISP2, MGC27382,
LYPD5, AKR1D1, FGF10, KRTAP4-9, RNF183, ANKLE1, LOC286083, IQUB, LANCL3, FOXI1, DHRS7C, SPATA12, KRTAP2-1, GALNT9, BASP1-AS1, LOC283731, GNAT3, CCDC83, ANKRD30A, NECAB1, ADGRA1, ALOX15, NAPSA, HSF5, SERPIND1,
GJB2, ZNF423, KCNA1, LOC340074, TEX56P, NSG2, POU5F1P4, APLNR, TIGIT, MYLK2, ANGPT4, GAL3ST1, CD69, SEMA3B, TMEM26, PDZD9, PLEKHG7, TAS2R38, CLPS, SPTA1, SYT2, MINAR1, ZC3H11D, IL15RA, GALNT8,
DYDC1, TIMM23, CNDP1, CHRNA9, RASL12, GK2, FBXW4P1, PROK1, SYP, LOC400655, SCGB3A2, ALOX12B, ZNF575, FSD2, AURKC, C20orf96, VSIG10, HAAO, ZNF585B, AMDHD1, XIRP2, CCDC3, RBM34, TMEM190, SPATA46,
DUSP26, LRRC4, C1QTNF2, UPK1A, MIR622, SHC2, UNC5A, ADCYAP1, HOXB2, SERPINB3, XKR7, MSH4, UBASH3A, CLDN17, POM121L10P, SMPX, C4orf17, SLC17A4, C10orf55, TMEM200A, STBD1, H2BC15, LINC02860, LOC100499489, PDE9A,
ZNF792, ANKRD33B, HTR2B, SPNS3, WNT9B, CHRM5, CFAP126, PTGER2, BPESC1, TDRD10, AVP, RNF43, SCEL, GPX5, DIRAS3, LOC339568, TMEM98, PRG3, CPO, STYXL2, ADAMTS14, ZCWPW2, POU6F2, PCDHGB6, TTLL2,
BMP10, C9orf57, RHBDL1, CFAP47, NR5A1, CHRNB4, CCR4, CD14, HYMAI, OXCT1, IL5, CUX2, CAMKV, CFAP20DC, ADAM30, KCNJ16, PCDH15, ZNF132, MS4A6E, RPL13AP17, GALR3, SERPINB11, GJB4, GPR22, XKR4,
NEMP2, LOC145837, TSLP, GRPR, KIAA1614, RNASE11, KIF17, RNF208, DEFA4, MDGA2, PSKH2, COXFA4L2, ANO4, POU5F1P3, C5, IGSF11, TNFRSF9, FN3K, CBLIF, SLCO6A1, BTBD18, ANKRD35, NCAM2, H3C1, GEM,
CLDN10, GRK1, CHAD, G6PC2, ACSM2B, NLRP6, SFTA3, CAMK1, CMPK2, PTEN, ZDHHC1, ENAM, ACSM2A, FOLR3, GRK7, OSM, CXCL13, PARVG, CD207, GJA3, CTAGE1, XIRP1, SVOPL, RGS20, KIR2DL4,
DDX43, GFPT2, TREH, MMP3, FGF16, FCAMR, FRMD1, TNN, ANKRD45, IRX4, GPR84, NLRP10, STH, DCAF12L2, DLX6-AS1, TCIM, LOC285419, SLC25A18, RFLNB, PLPPR4, LPIN3, GKN1, CATSPER1, SPRY4, MNDA,
MT1M, FAM9C, MAPK8IP1, RASSF10, FMO6P, CHST9, GALNTL5, SIGLEC5, TBR1, LCT, SETBP1, CYP24A1, GABRA2, RFPL1S, LIX1, PRM2, PCDHA5, OR1D5, TMPRSS11E, VSIG4, AZU1, PLAG1, PNLIPRP3, ZNF154, DLL4,
HLA-DPB1, LEMD1, SERPINA5, ISM1, LEF1, PIK3C2G, TGFA, MIR4313, CABP2, CXCL17, TMEM61, SCNN1B, CNR2, KCNK2, MLXIPL, NR2F1, LYL1, TASL, WBP2NL, OR51M1, CLEC1A, HESX1, SLC27A1, OR51E2, ILDR2,
SLC13A4, MATN4, ADGRF2P, DYNLT5, KCNMB2, SOX18, ZNF516, RBPMS2, KCNU1, FAM24A, HCG27, PPFIA4, SPRR3, FOXF1, PCDHGB8P, CYP2S1, PLA2G1B, ARNT2, TTR, CCDC140, DSG1, CRYBA1, SLC17A1, GSX2, ARHGEF33,
AGR3, HTR2C, TPH2, CBLN3, CNTN4, CXCL12, ZACN, BATF2, SH2D4B, DNAI7, OLFM3, PCDH8, GIMAP4, ISLR, HTRA4, BEGAIN, SULT1B1, MYOM2, BLID, ANGPTL1, SH2D1B, NHLH1, UGT2B4, GALR2, FBXL9P,
KRTAP1-5, ADA2, HS3ST3A1, NLRP12, TAAR2, PCSK9, RALYL, PRDM14, KIR2DL3, GGTLC2, LOC100133315, TMEM59L, OSR1, TSSK3, ACADL, POM121L8P, DBIL5P, TAGLN3, EPHX3, TRPC6, PLD5, LEP, QRICH2, CLVS1, ACCS,
GLI1, ASZ1, GCNT4, SNX31, SPDYA, TSNARE1, FOLH1B, CAPZA3, CACNG3, DLG4, ZNF610, ASGR1, LGI3, ARL9, COL23A1, PSMB9, PLIN4, PRTN3, LOC652276, ARHGEF4, PGAM2, UGT2B17, SLC35F4, PCDHGC5, LINC01512,
SP5, LHFPL1, FAM47E, OPN4, C11orf65, CAPSL, TSGA10IP, KRTAP4-3, ALOXE3, LRTM1, LRRN2, PEBP4, KRTAP4-11, ELFN1, PNMA8A, KIAA0087, DDX60L, MAT1A, LDHAL6B, VPREB1, DYDC2, HYAL6P, ZNF488, KLF1, FNDC1,
FOXJ1, GALNTL6, SPATA4, PIRT, EVI2A, HEMGN, DMRT1, SULT4A1, SNX8, KRT75, GTSF1L, KRTAP3-2, CTF1, COX8C, CH25H, LTB, KCNQ5, RNF122, DNAJB8, CDKN2B-AS1, LHX8, EPS8L3, ONECUT3, CAPN11, RAB4B
